Organism: Mus musculus
Source: Enrichr library Gene Perturbations from GEO
Set type: genes differentially expressed after knockdown, knockout, mutation or overexpression of the named gene
Resource: http://www.ncbi.nlm.nih.gov/geo/

Up-regulated or higher (357):
1700010B09Rik, 1810028F09Rik, 2010001K21Rik, 2010003K11Rik, 2410012E07Rik, 2900035I09Rik, 3110080E11Rik, 4930444M15Rik, 4930448E06Rik, 4930452G13Rik, 4930455D15Rik, 4930502M04Rik, 4930524O08Rik, 5430404G13Rik, 6330531I01Rik, 6330563C09Rik, 7420700N18Rik, 8030497I03Rik, 9430024F10Rik, 9430037G07Rik, 9630017O17, 9830004L10Rik, A230059L01Rik, A330068G13Rik, A530053G22Rik,
AA409016, Acan, Actc1, Adamdec1, Adat2, Adcyap1, Adig, Adipoq, Adtrp, AI450353, AI506816, AI606473, AI854517, Ak7, Akap7, Ampd1, Ankrd1, Arg1, Arhgap31, Arhgap36, Arhgap6, Arsj, Arx, Aspn, Atg3,
Atl1, Atp1b4, Atp23, AU017263, AU019157, AU040972, Avil, Avpr1a, AW049021, B230209E15Rik, BB144871, BC005685, BC023969, BC100530, Bend6, Bhlhe22, Bmx, Bpifa1, Bpifb1, C1qtnf3, C3, C77651, Calcb, Calm4, Calml3,
Caln1, Catspere2, Catsperz, Cbr2, Ccdc122, Ccdc185, Ccna1, Cd55, Cdh7, Celf5, Cep250, Cfap90, Chrna1, Cidea, Cldn10, Clec4n, Cnn1, Col17a1, Col4a3, Colec10, Comp, Corin, Cox8b, Crlf1, Crmp1,
Csgalnact1, Ctdspl, Ctsg, Cuedc1, Cyp2c23, Cyp2f2, Cyp2g1, Cyp4a12a, D11Ertd80e, D19Ertd744e, D730035F11Rik, D7Ertd783e, Daw1, Diaph3, Dleu7, Dlx1as, Dmkn, Dnali1, Dpp10, Drgx, Dsc2, Dsc3, Dubr, E130114P18Rik, E330013P04Rik,
Egfbp2, Eif1ad6, Eln, Emilin2, Epha6, Esx1, Fabp4, Fam3d, Far2, Fendrr, Fezf2, Fgf13, Fgf23, Flg, Fhdc1, Folh1, Foxa1, Fscn3, Fstl5, Fxyd3, Gabra5, Gabrg1, Gabrg2, Gabrp, Gad2,
Gap43, Gatm, Gin1, Gja8, Glra2, Gm10308, Gm17750, GM19491, GM19746, Gm20556, Gm20754, GM2818, Gm36723, Gm5089, Gm7544, Gpm6a, Gria1, Gria2, Grin3a, Grm3, Grm5, Gsto2, Gypa, H2bc18, H2bl1,
Hapln1, Has2, Hck, Hoxd1, Hpcal4, Hrh1, Ifi202b, Ifi203, Ifi205, Ifit1bl1, Il17a, Il22ra2, Itch, Itm2a, Izumo2, Jph4, Kcng1, Kcnv1, Kera, Klhl41, Klk10, Klra18, Krt1, Krt15, Krtap4-13,
Krtdap, Lamb3, Lce1d, Lcn2, Ldoc1, Lhx1, Lhx1os, Lhx2, Lhx8, Lipf, Lmo3, Lpl, Lrrc23, Lrrc34, Ltf, Lyz2, Mab21l1, Matn1, Matn3, Meig1, Msln, Muc16, Mup7, Mustn1, Myf6,
Myh8, Myl1, Mylk4, Mylpf, Myot, Mypn, Neb, Neto1, Neurod1, Neurod6, Nhlh2, Nlrp4f, Npas1, Nppa, Npy2r, Nrk, Nrsn1, Ntrk1, Nts, Nwd2, Nxph2, Nxt2, P2ry12, Pcdh20, Pcdh8,
Pcnp, Pdlim3, Pglyrp1, Phactr3, Phox2b, Phyhip, Pkia, Plcxd2, Pof1b, Polq, Rbp7, Ppp1r1c, Ppp1r36, Ppp2r2b, Prdm8, Prokr1, Prokr2, Prop1, Prp2, Prph, Prr32, Prss32, Prss39, Pura, Pzp2,
Ranbp9, Rbm44, Rbx1-ps, Rcvrn, Reg3g, Reg4, Ret, Rfpl4b, Rgs18, S100a14, Samsn1, Sbspon, Cd36, Scn11a, Scrg1, Sec61a2, Sema3c, Serinc3, Serpinb11, Sfrp2, Shbg, Shisa4, Shisa6, Slc10a4-ps, Slc18a3,
Slc35a5, Slc6a7, Slitrk4, Slitrk5, Sln, Smr3a, Snap25, St6gal2, St8sia6, Stap1, Stbd1, Stfa3, Stk25, Stmn2, Sult1b1, Sybu, Synpr, Syt16, Syt4, Tacstd2, Tbr1, Tbx15, Tceal7, Me1, Tex48,
Tfap2b, Tff2, Timp4, Tll1, Tlr1, Tmc5, Tmem169, Tmem72, Tnfrsf14, Tnmd, Tnnc2, Tnnt3, Trarg1, Trim29, Tsc22d1, Tspan1, Tvp23b, Tyrp1, Ucp1, Uggt2, Upk1b, Usp17lc, Usp29, Vax2, Vip,
Vxn, Wfdc18, Xlr, Zcchc3, Zfp935, Zfp985, Zim1

Down-regulated or lower (243):
130004C03, 1700065I16Rik, 2310035P21Rik, 2310047N11Rik, 2310061G22Rik, 2610507I01Rik, 2700079J08Rik, 2810040C05Rik, 2810433D01Rik, 2810471M01Rik, 2900092C05Rik, 3110005L21Rik, 4633401B06Rik, 4833405L11Rik, 4833444G19Rik, 4921539H07Rik, 4930442P07Rik, 4930500H12Rik, 4930534H18Rik, 4930562D21Rik, 5330423I11Rik, 5330439B14Rik, 5730412P04Rik, 5730458M16Rik, 5830409B07Rik,
5830436I19RIK, 5930403N24Rik, 6030451C04Rik, 6430706D22Rik, 6720418B01Rik, 6720422M22Rik, 8030447M02Rik, 8030448K23Rik, 9130009I01Rik, 9130022E09, 9230110I02Rik, A030007N12Rik, A130040M12Rik, A130078K24Rik, A130086G11Rik, A230061C15Rik, A230071A22Rik, A330076H08Rik, A430081F14RIK, A530083I20Rik, A730009E18Rik, A730046G19Rik, A930018P22Rik, AA386476, AA415038,
AA517864, AA645497, Acaca, Adad2, Adam12, Adam7, Ago2, AI428898, AI451458, Ano8, Aqp8, Asap3, Atp6v0a4, AU018552, AU018740, AU021001, AU021889, AU022554, B230303O12Rik, B4galt7, B930025B16Rik, B930093H17Rik, BB045044, BB163080, BC026600,
Bltp2, Bpifb2, C030034I22Rik, C130078N14, C530014P21Rik, C77673, C78516, C78948, C80993, C87198, Ccl9, Cd99, Cdk19os, Cenpa, Cep162, Cep89, Cga, Cnmd, Crlf2, Cryba1, Ctdsp2, Cyb5d2, Cysltr2, D030041H20RIK, D10Ertd638e,
D10Ertd761e, D15Wsu126e, D1Ertd564e, D1Ertd646e, D2Wsu107e, D330040H18Rik, D430013B06RIK, D5Ertd255e, D5Ertd505e, D5Wsu148e, D6Ertd527e, D730001G18RIK, D7Ertd316e, D930050J11, Dcpp2, Dcpp3, Decr2, Defb13, Defb29, Dgki, Dnajb14, Dppa4, Dynlt5, Esd, F630007L15Rik,
Fads6, Fbxo2, Fgf10, Fndc3a, Foxl2os, Fshb, G530011O06Rik, Galc, Gdpd1, Get3, Gfi1, Gh, Glmp, Gm10309, Gm1140, Gm15472, Gm15663, Gm16316, Gm17249, Gm19439, GM19773, Gm19966, GM20021, Gm3716, Gm4432,
Gm5544, Gm6756, GM7111, Gpc1, Grap, Hdhd5, Hmx3, Homez, Hyal1, Ifi211, Imp4, Itpkb, Kcnh2, Kifc5b, Klhl14, Kmt5c, Lhx3, LOC100504708, LOC100505274, LOC552876, LOC552911, LOC75771, Luzp1, Ly6k, Mcpt1,
Meiob, Milr1, Mmgt2, Msi2, Mt4, Mta2, Mtr, Mysm1, Naaladl2, Ndel1, Nfam1, Or5d18, Pakap, Pam, Pate6, Pcdh17, Pdcd5-ps, Pelp1, Pitx2, Piwil2, Pkn1, Pm20d1, Pnma3, Pomc, Pou3f4,
Pou4f3, Ppp1r14c, Prex1, Ptprf, Rad1, Rasgrp3, Rbm46, Rnf122, Rnf41, Scand1, Scx, Sdc4, Six6, Slc17a1, Slc6a12, Slc6a13, Smyd3, Stac2, Szt2, Taf15, Tasl2, Timmdc1, Tll2, Tmem120a, Tnfsf13os,
Trim12a, Trim16, Tshb, Tubd1, Tulp2, Uck1, Umodl1, Vtn, Wdr86, Xist, Yipf4, Ywhaz, Zbed6, Zer1, Zfp462, Zfp628, Zfp640, Zfp777

Gene list: CHRNA9 KO mouse GSE18567 sample 2362
Study: GSE18567
